Organism: Homo sapiens
Source: Enrichr library LINCS L1000 Chem Pert
Set type: genes differentially expressed after treatment with a drug or compound
Resource: https://clue.io/

Up-regulated or higher (110):
- AASS (aminoadipate-semialdehyde synthase)
- ABCE1 (ATP binding cassette subfamily E member 1)
- ABCF1 (ATP binding cassette subfamily F member 1)
- ADCYAP1 (adenylate cyclase activating polypeptide 1)
- ALDOC (aldolase, fructose-bisphosphate C)
- AMDHD2 (amidohydrolase domain containing 2)
- ANKRD12 (ankyrin repeat domain 12)
- APEH (acylaminoacyl-peptide hydrolase)
- ARHGAP28 (Rho GTPase activating protein 28)
- ARID5B (AT-rich interaction domain 5B)
- ARL4D (ARF like GTPase 4D)
- ASAH1 (N-acylsphingosine amidohydrolase 1)
- ATP1A1 (ATPase Na+/K+ transporting subunit alpha 1)
- ATP5MJ (ATP synthase membrane subunit j)
- ATXN10 (ataxin 10)
- ATXN2L (ataxin 2 like)
- BAP1 (BRCA1 associated deubiquitinase 1)
- BTF3P11 (basic transcription factor 3 pseudogene 11)
- BTN2A2 (butyrophilin subfamily 2 member A2)
- C11orf71 (chromosome 11 open reading frame 71)
- C2orf72 (chromosome 2 open reading frame 72)
- CACNA1I (calcium voltage-gated channel subunit alpha1 I)
- CACNG4 (calcium voltage-gated channel auxiliary subunit gamma 4)
- CACNG5 (calcium voltage-gated channel auxiliary subunit gamma 5)
- CALU (calumenin)
- CALY (calcyon neuron specific vesicular protein)
- CAPN10 (calpain 10)
- CARMIL1 (capping protein regulator and myosin 1 linker 1)
- CASKIN2 (CASK interacting protein 2)
- CCDC59 (coiled-coil domain containing 59)
- CCND2 (cyclin D2)
- CCT6A (chaperonin containing TCP1 subunit 6A)
- CD3G (CD3 gamma subunit of T-cell receptor complex)
- CD44 (CD44 molecule (IN blood group))
- CD81 (CD81 molecule)
- CDC14A (cell division cycle 14A)
- CEP104 (centrosomal protein 104)
- CEP72 (centrosomal protein 72)
- CHD8 (chromodomain helicase DNA binding protein 8)
- CLDN7 (claudin 7)
- CLN3 (CLN3 lysosomal/endosomal transmembrane protein, battenin)
- COA1 (cytochrome c oxidase assembly factor 1)
- COL10A1 (collagen type X alpha 1 chain)
- CRISP1 (cysteine rich secretory protein 1)
- CSNK2A1 (casein kinase 2 alpha 1)
- CYP3A4 (cytochrome P450 family 3 subfamily A member 4)
- DDAH1 (dimethylarginine dimethylaminohydrolase 1)
- DDX28 (DEAD-box helicase 28)
- DNAJC6 (DnaJ heat shock protein family (Hsp40) member C6)
- DYRK2 (dual specificity tyrosine phosphorylation regulated kinase 2)
- EED (embryonic ectoderm development)
- ELAC1 (elaC ribonuclease Z 1)
- EP300 (EP300 lysine acetyltransferase)
- EPS15 (epidermal growth factor receptor pathway substrate 15)
- ERBIN (erbb2 interacting protein)
- F3 (coagulation factor III, tissue factor)
- FAM234B (family with sequence similarity 234 member B)
- FBXW10B (F-box and WD repeat domain containing 10B)
- FGF6 (fibroblast growth factor 6)
- GADD45A (growth arrest and DNA damage inducible alpha)
- GFAP (glial fibrillary acidic protein)
- GOLGB1 (golgin B1)
- GP9 (glycoprotein IX platelet)
- GPC1 (glypican 1)
- GPR137 (G protein-coupled receptor 137)
- GTF2E2 (general transcription factor IIE subunit 2)
- HMGN2 (high mobility group nucleosomal binding domain 2)
- HNF4G (hepatocyte nuclear factor 4 gamma)
- HNRNPA3 (heterogeneous nuclear ribonucleoprotein A3)
- HOMER2 (homer scaffold protein 2)
- IFNA2 (interferon alpha 2)
- IGSF9B (immunoglobulin superfamily member 9B)
- INHBE (inhibin subunit beta E)
- IQGAP1 (IQ motif containing GTPase activating protein 1)
- ITGA2B (integrin subunit alpha 2b)
- JPT2 (Jupiter microtubule associated homolog 2)
- JUN (Jun proto-oncogene, AP-1 transcription factor subunit)
- KAT6A (lysine acetyltransferase 6A)
- KCNK1 (potassium two pore domain channel subfamily K member 1)
- KNL1 (kinetochore scaffold 1)
- LAP3 (leucine aminopeptidase 3)
- NCK2 (NCK adaptor protein 2)
- NOP14-AS1 (NOP14 antisense RNA 1)
- NOTCH1 (notch receptor 1)
- NPR2 (natriuretic peptide receptor 2)
- NPR3 (natriuretic peptide receptor 3)
- NR0B2 (nuclear receptor subfamily 0 group B member 2)
- NRP1 (neuropilin 1)
- ODAD2 (outer dynein arm docking complex subunit 2)
- OGFOD2 (2-oxoglutarate and iron dependent oxygenase domain containing 2)
- OXA1L (OXA1L mitochondrial inner membrane insertase)
- POLE2 (DNA polymerase epsilon 2, accessory subunit)
- POU3F2 (POU class 3 homeobox 2)
- POU5F1P4 (POU class 5 homeobox 1 pseudogene 4)
- PPP2R5B (protein phosphatase 2 regulatory subunit B'beta)
- PRCP (prolylcarboxypeptidase)
- RAD50 (RAD50 double strand break repair protein)
- REG1CP (regenerating family member 1 gamma, pseudogene)
- SLC27A3 (solute carrier family 27 member 3)
- SSBP2 (single stranded DNA binding protein 2)
- SYK (spleen associated tyrosine kinase)
- TAF1A (TATA-box binding protein associated factor, RNA polymerase I subunit A)
- TBC1D1 (TBC1 domain family member 1)
- TLCD3A (TLC domain containing 3A)
- USP14 (ubiquitin specific peptidase 14)
- UTP14A (UTP14A small subunit processome component)
- VWA7 (von Willebrand factor A domain containing 7)
- WASF3 (WASP family member 3)
- XK (X-linked Kx blood group antigen, Kell and VPS13A binding protein)
- ZXDB (zinc finger X-linked duplicated B)

Down-regulated or lower (96):
GMDS, CYP2E1, SSTR3, PRDM14, FHL1, CENPC, PSG3, ANAPC5, POLR1HASP, CSNK1A1, STK17A, LPGAT1, PLXNA1, AFM, ZRSR2, NPEPL1, CRYBB1, PTK2B, GNRHR, GPR135, RFC2, RPL18, PPP1R16B, SOD2, FAT2,
EML3, ZSCAN16, SLC22A1, ZP2, LRP10, ACAA1, FRMPD4, DNAJC4, ZNF787, GAR1, NHLRC2, RGS5, ATF7IP, IPO13, ZNF10, PMM2, NT5DC2, HLA-DRA, RABEPK, LGALS3BP, DKC1, ZZEF1, CTSD, IL17RC, GPD2,
CRTC3, COPB2, ZYX, MPC2, PIK3R3, ZNHIT2, ZNF839, ELAVL1, SLC3A2, ZNF783, CAPN6, CRY2, FN1, KXD1, ZNF232, SIKE1, PAK6, TEAD3, TIAM1, DOCK6, CFAP410, RFPL2, COX5A, MNAT1, MOG,
P2RY13, LYRM1, WASHC4, HEG1, EGFR, DTNA, ZPBP, ZNHIT6, EMC8, ZSCAN12, EDA2R, ZNHIT1, NRAS, SPINK2, C3, HFE, LHX1, TAT, OR10J1, ZNHIT3, ZNF79

Set: CPC016 MCF7 6H-strophantine octahydrate-10.0
